Organism: Homo sapiens
Source: CM4AI KOLF21J CRISPRi Gene Perturbation Atlas, Harmonizome

Up-regulated genes (180):
AANAT, ABCA8, ACBD3, ACOT7, ACTR3C, ADAMDEC1, ADGB, ADGRA1, AMBP, AMDHD1, ANKRD20A1, APOD, ASB12, ASB2, ASZ1, ATOH8, AWAT1, BAAT, BCL2L15, BEST2, BHMT, BTNL3, C1orf87, C6, C8G,
CASQ2, CDCP2, CDH17, CEP95, CES4A, CFAP47, CFAP91, CLCN4, CLEC6A, CLNK, CNOT2, CNTF, COL6A5, COPZ2, CR1L, CSAG2, CSTA, CUL4A, CXCR6, CXorf58, CYP4B1, DDRGK1, DDX53, DEFB124, DHX38,
DLX4, DNASE2B, DNPEP, DSEL, DUSP16, DVL3, ENDOU, ENPP6, EPGN, FAM240C, FAM25C, FEV, FOXP3, FRMD7, GABRB1, GALNT5, GBP3, GMCL2, GOLGA8T, GPR26, GPRC6A, GSC2, GSTA1, GUCY1A1, HAUS2,
HK3, HORMAD1, HP1BP3, HRCT1, HSF4, HSPB1, IBSP, IGFL2, ITGA8, KAT7, KAZALD1, KCNF1, KLHDC3, KLK11, KRT23, LOC124903233, LPO, LRRC24, LRRC3, LRRN4CL, LTA4H, MASP1, MEIKIN, MFHAS1, MMADHC,
MROH2B, MS4A12, MT1HL1, MUC16, MYLK2, NAV2, NDST4, NELFB, NMBR, NOTCH2NLB, NPFF, NPPC, NPR3, NTN1, NUAK2, NXF2B, OR14K1, OR1C1, OR51T1, P2RX6, P2RY13, PADI6, PCDH19, PCDHB14, PDIA2,
PDZD9, PGA5, PLET1, POLE2, POTEJ, POU2AF2, PPBP, PPP6C, PRCP, PRELP, PSG7, PTGER4, PVRIG, RAB40AL, RBFOX1, RBM12, REPS2, RETN, RNF121, RSPH4A, RTL5, S100A5, SAP30, SCGB3A1, SCNN1G,
SEMA3G, SERF1B, SFT2D3, SIX2, SLC6A18, SLCO2B1, SMTNL1, SP100, SP6, ST6GALNAC2, TBC1D3L, TEX101, TFAP2C, TGM6, THBD, TM4SF1, TMEM52B, TMPRSS11F, TMPRSS3, TRPM5, WDR12, WDR97, WNT8B, ZC3H11B, ZNF596,
ZNF662, ZNF750, ZNF774, ZNF99, ZPBP

Silenced gene: ATG9A
